BRD-K53443165
Homo sapiens, Harmonizome dataset LINCS L1000 CMAP Chemical Perturbation Consensus Signatures

Set type: small molecule perturbation
Association: gene-small molecule associations by differential expression of gene following small molecule perturbation
Measurement: gene expression by L1000 assay

Increased expression (69):
GNAI1, P2RY1, TG, R3HDM2, PRSS12, TPD52, ZNF132, FAM131B, CERS6, NEBL, GUCA1A, SHB, MAMLD1, OTUD7B, ANTXR1, TRPC6, CDC42SE1, SRSF6, IRX5, SLITRK5, HERC2P3, SPACA1, PGAP4, PMS2P4, SLC1A1,
PLS1, HS3ST3A1, DPYSL4, ST14, LOC100130331, WBP11, STC1, DZIP1, LAMP3, PTPN13, DCAF10, RAD21L1, OSMR, HSD17B10, ZNF250, NRG2, TMEM187, EMP2, AFAP1, PKD2L2, RABL3, SLC67A1, SNAPC3, GMPR2, LZTS1,
FXR1, PRPH, APBB2, SPATS2, NBEA, KCNV1, ABCA3, RAB40A, NACA2, DDX4, UBXN2B, PURG, RNF32, ALCAM, SPATA31F2P, SPOCK3, CDKL1, PEX5L, ERMP1

Decreased expression (46):
ELOVL6, STAT5B, SLC1A4, CSRP1, RPS5, GNB3, SERPINA4, CPN1, SLC43A1, NHLH1, IL17RB, TOP3B, ATP2B2, SLC34A1, CC2D2B, CDC20, MICU1, ALDH4A1, RRP12, SPHK2, PFKL, DLEC1, DCUN1D4, EMX2, BBX,
CENPT, CUEDC1, LIPC, TMEM140, BCL2L10, WDR45B, FXYD1, SGK2, DYNLT1, KLRG1, DUS1L, PCCB, ANGEL1, LMO2, SREBF1, NOL11, OPRD1, AMT, ECI2, PPT2, QPRT
